Organism: Homo sapiens
Source: CM4AI KOLF21J CRISPRi Gene Perturbation Atlas, Harmonizome

Up-regulated genes (213):
AADACL4, ABCA1, ACKR1, ACMSD, ACTR1A, AIRE, AKR1B15, ALDH3A1, ALOX15, ALPK2, ANKLE2, APBA2, ARHGAP20, ARR3, ATP13A4, B4GALT4, BIRC3, BTC, C1orf105, C1orf162, CABCOCO1, CAD, CAMP, CAND1, CASP4,
CATSPERZ, CBY2, CCDC116, CCDC34, CCDC42, CD320, CDH3, CEBPE, CELA3A, CENPL, CFHR3, CGB7, CHI3L2, CNTFR, COL9A2, COPS7B, COX7B, COX8A, CPSF4L, CREG2, CSF3R, CSTB, CTSS, CXCR5, CXCR6,
CYP21A2, DNAAF1, DNAJC3, DOK7, DUSP26, DUSP29, EIF5, ENTPD8, EPHB3, ESR1, EXOC2, EZHIP, F13B, FAM241B, FAM246C, FBXW7, FHL5, GATA6, GATB, GBP1, GCM1, GJA3, GLB1L, GLRA3, GNRH2,
GNRHR, GPBAR1, GPR132, GPR55, GPR62, GRM6, GSC2, H2AC19, HABP2, HAMP, HCRTR2, HEMGN, IER3IP1, IFNL4, IL4, IL40, IMPG2, IRGM, KCNE3, KCNJ15, KCNJ6, KCNRG, KCTD4, KIF24, KLHL22,
KLHL41, KLK5, KRT15, LAD1, LAX1, LGALS2, LHX9, LILRA6, LOC124906892, LOX, LOXL4, LRRC14B, LRRC75B, LYAR, MAG, MCTS1, MED7, METTL9, MSANTD5, MSMB, MTTP, MUC22, MYF6, MYH6, MYO5B,
NDUFS5, NIFK, NIPAL3, NISCH, NLRP6, NME3, NOA1, NR1H4, NT5C1A, OASL, OCSTAMP, OR5B21, OR5V1, PAG1, PASD1, PAX4, PCDH8, PCDHGA4, PCDHGC4, PDE1B, PECAM1, PIP5KL1, PKNOX2, PLN, PNLDC1,
POTEJ, PRAP1, PRDM7, PRDX2, PRICKLE4, PRSS33, PRSS54, PSAPL1, PSMB3, PTH1R, QRFP, RAB11FIP4, RAB38, RBM24, RFPL3, RFTN2, RNF41, RPS19, RPS8, SACK1F, SCML4, SEC61G, SERINC4, SERTM2, SFTPB,
SGPP2, SHMT1, SLC12A4, SLC26A9, SLC28A1, SLC38A3, SLC6A17, SMARCE1, SMIM43, SMPX, SPATA2L, SPATA31G1, SPMIP10, STMN4, STMND1, SYCP2L, TAS2R13, TASOR, TKT, TMEM151A, TMEM191B, TPK1, TRIM15, TRPC5OS, TSPYL1,
TUBA8, UQCR11, VCX3A, VSX1, WDR38, WNK2, XKR3, ZAR1, ZC3H11C, ZIC2, ZNF154, ZNF629, ZNF703

Silenced gene: TATDN2
